Umbilical Cord Blood Nap1L3 GSE106170 1
Homo sapiens, Enrichr library RNAseq Automatic GEO Signatures Human

Study: GSE106170
Set type: genes differentially expressed between conditions of a GEO RNA-seq study

Up-regulated or higher (250):
AC009065.1, AC090094.1, AC090498.1, ACE, ADA, ADAM8, ADAMTS10, ADAP1, ADGRA2, ADGRE2, ADRA2A, AGRN, AHDC1, AHNAK, AHNAK2, AHRR, AKNA, ALDH1A1, AMZ1, ANK3, ANXA6, ARAP1, ARHGEF17, ARHGEF40, ARID5B,
ATP6AP1, AVPR1B, BIN1, BMF, BZW1P2, C10orf105, C19orf38, C2CD2, CALHM2, CAPN5, CCDC88B, CCR7, CCR9, CD248, CD34, CD68, CDH23, CDKN1A, CDKN1C, CERS4, CHRM3, CNR2, CNTNAP2, COL5A1, COL6A1,
COL6A2, CORO1B, CPM, CREB5, CRHBP, CST7, CTSA, CTSD, CYBA, CYTH4, DBNDD1, DENND2D, DENND5A, DLK1, DST, DTX1, EDA2R, EEPD1, EIF3CL, EMILIN2, ENPP2, EVL, EVPL, FERMT3, FGD2,
FGFR3, FLNC, GDF3, GIPC1, GNA12, GNG7, GPR132, GPX1, GRN, GSTP1, HAVCR2, HCK, HEG1, HELZ2, HEXA, HLF, HOXA3, HOXA4, HOXA5, HOXA6, HOXA9, HS6ST1, HTRA3, ICAM1, ICAM3,
ICOSLG, IGHD, IGHG1, IGHG3, IGHM, IL10RA, IL6R, INHBA, IPCEF1, IQSEC3, ITGA9, ITGB7, JAML, JCAD, JUP, KCND1, KCNMA1, KCNN4, KCNQ1, KLC4, KLF11, KLHDC8B, LATS2, LDC1P, LGALS3BP,
LILRA1, LILRA2, LPAR3, LRFN1, LRP1, LRP3, LRP4, LRRC25, LSP1, LTBP3, MANBA, MDGA2, MDK, MEIS1, MFAP2, MFAP4, MGAT3, MIDN, MN1, MS4A2, MVP, MYCN, NAPRT, NBPF14, NEU1,
NHSL2, NID1, NKG7, NLRP3, NOTCH3, NPTX2, OBSCN, PADI4, PARP10, PGGHG, PLCB2, PLD3, PLD4, PLEC, PLPP1, PLXNA4, PPP1R16B, PRAG1, PRDM16, PRR5L, PSAP, PTAFR, PTGS2, PTP4A3, RAB27B,
RAB4B-EGLN2, RARG, RASAL1, RASAL3, RBPMS, RENBP, RHBDF1, RNF213, RNF44, RPL11, RPS2P5, RTL5, RTL9, RXRA, S1PR1, SBNO2, SCAMP5, SCARF1, SEMA4A, SERINC2, SESN2, SFXN3, SGSH, SH2D3C, SH3PXD2B,
SH3TC1, SIDT1, SIGLEC14, SLC16A5, SLC20A1, SLC2A3P1, SLC35D2, SLC45A3, SLITRK6, SNAI3, SNX8, SORL1, SPTAN1, SPTBN1, SRC, SRGAP3, ST3GAL2, STARD9, STK10, STX3, SUN2, SYTL2, TBKBP1, TEP1, TIMP2,
TMEM132E, TNFAIP2, TNFRSF14, TNS1, TNS3, TOP1MT, TRAC, TRIM71, TRIM8, TTYH2, TUBB4A, UCHL1, UMODL1, UNC5B, UNC93B1, VCAN, VSIR, VWA1, VWF, WDR81, ZHX2, ZNF467, ZNF503, ZNF532, ZNF579

Down-regulated or lower (250):
ABCB10, AC011043.1, ADAMTS3, ADD2, AGPS, AKAP12, ALG10, ALG10B, ANK1, ANLN, ANO6, ANP32E, APH1B, APOBEC3B, ARF4, ARHGEF39, ARL15, ARL5B, ATAD2, ATMIN, AURKA, BABAM1, BLOC1S5-TXNDC5, BLZF1, BMAL2,
BRIP1, BROX, BUB1B, BZW1, CASP3, CBX3, CBX5, CCDC117, CCDC15, CCND1, CCNK, CD36, CDC42, CDC42BPA, CDC42SE2, CDC73, CDK1, CENPA, CENPE, CENPU, CEP78, CEP97, CHMP5, CIAO2A, CIP2A,
CISD2, CITED2, CKAP2L, CNRIP1, COMMD2, COPS8, COX20, CRISP3, CSNK2A2, CYB5B, CYP51A1, DARS2, DCK, DECR1, DEK, DEPDC1, DERL1, DHFR, DLGAP5, DMAC2, DNM1L, DPPA4, DPY19L1, DTL, EBAG9,
EEIG2, EID1, EIF4EBP2, ELOVL6, ENPP3, EPX, ERI2, ERLEC1, ERO1A, ESCO2, EXO1, FAM117A, FANCL, FCER1A, FCGR2A, FKBP1A, FKBP3, FUT8, FZD3, G3BP1, GAB1, GART, GINS1, GLRX5, GMNN,
GNPAT, GOLPH3L, GOLT1B, GPD2, GSKIP, H2AC19, H2AC20, H2BC13, H2BC14, H3C2, H3C3, HAUS6, HBB, HBD, HEMGN, HMMR, HNRNPLL, HPGD, ID2, IER3IP1, IKZF4, IL7, IQGAP1, KCNA3, KCNAB2,
KCNH2, KDM1B, KIAA0040, KIF20B, KIFAP3, KLF1, LEF1, LEPR, LIN7C, LRATD2, LRP6, LRRCC1, LXN, MAD2L1, MAP3K5, MCM4, MEST, MFSD6, MINPP1, MOB1A, MPIG6B, MSH2, MTDH, MTRR, MZT1,
NAP1L3, NECTIN1, NFIB, NIFK, NIP7, NMD3, NUB1, NUCB2, NUCKS1, NUDT21, NUDT4, NUF2, OXA1L, PCGF5, PCGF6, PCNA, PDE12, PDZD11, PDZD8, PIP5K1B, PKLR, PLK4, PLOD2, PMAIP1, PPIP5K2,
PRKAR2B, PRR11, PRR3, PSAT1, PSMD12, PTGER3, PUDP, RAB8B, RABL3, RANBP9, REEP3, RFC3, RFK, RIF1, RNASE2, RP1-34B20.21, RP2, RPF2, RRM2, RTKN2, RUMY2, RUVBL1, RYR3, SACK1A, SACK1F,
SAR1A, SDHD, SELENOF, SENP1, SERTM2, SH3BGRL, SIGMAR1, SLC25A40, SLC25A44, SLC6A9, SMARCD1, SMIM10, SNTB2, SNX12, SOCS4, SOS1, SPAST, SPCS2, SPTA1, SPTSSA, SREK1IP1, STAR, STRADB, TBCB, TDG,
TFAM, TFRC, TIMP3, TMED2, TMX1, TMX4, TOMM5, TOP2A, TRIM37, TRIM58, TRIM6, TRIP13, TRMT10C, TWSG1, UBASH3A, UBE2Q2, VAPA, VDAC1, VPS26A, WDHD1, WEE1, WTAP, XK, ZNF652, ZNF730
